Organism: Homo sapiens
Source: Enrichr library L1000 Kinase and GPCR Perturbations
Set type: genes differentially expressed after knockdown, knockout, mutation or overexpression of the named gene
Resource: https://clue.io/

Up-regulated or higher (300):
POLR2J4, NECAB3, TPSD1, MUC6, ATP4A, TTLL4, PIGC, ABCC9, DIAPH2-AS1, ATF2, RACK1, MTNR1B, SRRM2, GNAT1, BMP10, FHOD1, RABL3, RBPJL, PPP4R1, RPL13P5, FLJ20712, RPL7, INTS9, VPS50, BPY2,
RPS16, TRBC2, TAPT1, ZNF143, THOC5, ARSF, SPTLC3, ASH1L, HIF1AN, MGAT4C, SLC68A1, ATF7IP, HEXA-AS1, C14orf93, RPL17, TFIP11, SLC6A5, ZNF208, CERNA1, MCF2, MUSK, TRAF2, SND1-IT1, RPL41, EPB41L5,
JPT2, GRM7, IL23A, TLR4, SCN8A, EPHA5, CFL1, NUDT7, GSTCD, TRPM3, CPS1-IT1, NSUN7, CCNJL, GPRIN2, AGFG2, NF1, NFATC1, OGFOD2, DPYSL4, ZNF613, CEP72, CTDSP1, ACAP2, WDR62, FASTK,
SMAD4, LINC00588, OR2W1, CTAGE1, TXNRD3, RPL5, PCDHGA9, IFNA7, RPL19, PPY2P, SLC7A9, FARP2, ELOVL5, CABP5, PCDHB1, PHF8, TTC21B, PCDHA2, ETV2, RPS12, SRC, TBCD, SLC15A1, ZNF609, SFTPA2,
NOL10, PRO2964, KIR2DL1, LRRC75B, TAS2R4, SLC7A10, SLC30A10, NOX3, TLR6, CLEC4E, FLJ11292, RPS14, TAS2R13, CCT8L2, FARS2, MMP26, OR2B2, TP53I11, GGA3, H2BC13, OR7C2, ATXN3L, SLC7A4, PTPRJ, ZNF81,
SLC1A6, RPS4X, CDK5R1, PRR14L, CRX, ST8SIA4, EIF4G2, ERC1, PIK3R2, LRIT1, HEYL, SEZ6L, NMT2, PREX2, SLC2A4, ZNF212, EEF1G, THRB, TEX41, PRKACG, IL19, TREX2, SLC39A2, NUDCD3, RPS2P45,
FEV, PRICKLE3, CCDC33, KCNA2, RPL23A, CRYBA2, KCNK7, AAK1, IFNA8, TRAV8-3, TMEM238L, FAM182B, LOC729164, RAB28, OR7A17, RPL13, RPL30, CYB561, ZC4H2, ZBP1, NPHP4, LBX1, URB1, CFAP74, ZBED4,
RDH8, CEP152, FOXL2, BEAN1, ARHGEF11, IL17A, AMHR2, GNB5, ULK4, DELEC1, FPR2, AVP, CSNK1G1, RHOBTB1, AGR2, HCN4, CRCP, CAMKK2, FOXC2, FER1L4, SMYD5, RTF2, DMXL2, RPL21, SGMS1,
ADAM2, LFNG, CCDC22, PHLDB1, ACSBG1, PAPOLB, UBA52, KCND1, ZNF507, IL1RN, CD226, P2RY4, SPIN2A, DUSP13B, RPS18, DNAJA3, FOXRED2, ZNF75D, CD101, MEX3D, AGTR2, IGH, GAPDH, METTL4, SIGLEC7,
GUCY1A2, MYEF2, NRL, HTR1D, GJA9, KCNMB2, ZNF3, KCNJ14, RPL7A, RPL34, HLA-DRB4, USH2A, SPTBN4, HUWE1, SNU13, SSX7, AKT3, LINC00474, XYLB, UBE2D4, AFF3, POU4F3, GLRA1, ITGB1BP2, TSKU,
SGPL1, ZNF154, TLR8, VNN2, SLC49A3, RLBP1, ANKRD12, ST8SIA2, RPS20, ROM1, SLC6A2, KLF12, RPS24, FANCA, QTMAN, C5AR2, SGSM3, AKAP6, RPL13A, GPR31, YIF1B, CDC42EP1, AMELX, NRF1, GPATCH4,
CELSR3, SIRPB1, RPL32, DLG4, DOCK5, SLC19A3, DNAH2, CPLX2, KLF8, RCC1L, TAAR2, NSL1, VENTXP1, LGI2, FAM66D, SMG7, TAB1, POU2F1, MOSPD3, RPS9, FAM13C, CNR1, NPY6RP, GLP2R, ADAM19

Down-regulated or lower (300):
ACP1, ADAM22, ADAMTS8, ADAMTSL2, ADCK2, ADGRF1, ADRA1A, ADRB3, ALDOAP2, ANGPT4, ANKRD34C, ARL4D, ASB6, ASIP, ATG13, ATP2B3, ATP6V0A2, AVPR1A, AVPR2, BAZ2A, BICDL1, BPNT1, BRAP, BRIP1, C19orf73,
C1orf50, C22orf31, C22orf46P, CANX, CCAR2, CCDC87, CCND3, CDC25A, CDC25C, CDK13, CDKL1, CDX1, CEND1, CEP97, CHAT, CHRNB4, CINP, CNGB3, CNNM1, CNTNAP1, COBLL1, COQ7, CREB3, CRYBA1, DCAF13,
DCAKD, DDX51, DGKE, DHX34, DIAPH1, DLGAP1, DNAJC3, DSCAM, DUOX1, DUX4L8, DYRK1B, EBAG9, EFR3B, EIF2B2, EIF3J, EIF5, ELAC2, ELSPBP1, ENY2, EPB41, EPB41L2, ERICH1, ETV3, EXOC7, FAF2,
FAM169A, FAM204A, FAM215A, FBXO22, FBXW4P1, FGF12, FGF23, FGF3, FLJ13224, FNDC8, FRMD1, FUBP1, GAB1, GFRA2, GID4, GLE1, GLMN, GLP1R, GPR32, GPR4, GPR50, GRIK4, GTF3C5, GYPE, H2BC11,
H2BC3, HACD3, HARS1, HCG9, HES2, HIF3A, HJURP, HNF1A, HNRNPH1, HNRNPU, HS6ST1, HTR1E, IKZF2, IL12A, IL36A, ILRUN, INCENP, INSRR, IRF4, KCNH1, KDM4D, KHNYN, KIF1C, KIF5C, KLF17P1,
KLK15, KRT3, KRT36, KRT8P12, KSR1, L2HGDH, L3MBTL1, LARP7, LINC03124, LMAN2, LMTK2, LOC100134713, LOC100506571, LOC100507164, LOC145678, LOC79999, LPL, LY6G6E, MACO1, MAFK, MAP3K13, MARK3, MATN1, MBL1P, MCF2L-AS1,
MIP, MIR600HG, MIR622, MKRN3, MKRN7P, MLH3, MLLT10, MPL, MTNAP1, MTNR1A, MTRR, NBR2, NCR2, NDOR1, NECTIN1, NEU2, NFYB, NGDN, NIPAL2, NKX2-5, NOVA2, NPHS1, NPPB, NR1I2, NR6A1,
NRG2, NUBP1, NUP160, OR2F1, OR2H1, OR2H2, OR7E19P, OSBPL7, OTUD4, P2RX2, PACS1, PART1, PDE6B, PDE6G, PDPN, PDX1, PDZD7, PEAK1, PELP1, PEX7, PIN1P1, PLAAT2, PLAC4, PLCB2, PLD1,
PLK4, POLL, POU3F4, PUS7L, PXDN, RAB11FIP3, RAB27B, RAB40A, RAB40AL, RAB6A, RABEP1, RABGGTA, RAD50, RAD52, RBBP9, RBM34, RECQL5, RIC8B, RIF1, RIOK2, RMDN3, RND2, RNF17, RNLS, RRN3P1,
RRP1B, RUNX2, RXFP3, SCN5A, SENP5, SFRP5, SH2D3C, SHC3, SHH, SHMT1, SIM2, SLC12A4, SLC18A3, SLC22A17, SLC22A7, SLC24A1, SLC2A1, SLC35C1, SLC38A1, SLC39A9, SMAD9, SMG7-AS1, SOX14, SPACA1, SPAG11A,
SPATA31C2, STK38, SUV39H2, TAFAZZIN, TBKBP1, TBX2, TBX5, TBX6, TCL6, TDRD3, TERF1, TEX28, THRA, TIAL1, TLX2, TLX3, TMCC2, TMEM94, TNK2, TNNI3K, TOPBP1, TP53TG5, TPSG1, TRPC2, TXLNG,
ULBP1, UNC5C, UTF1, VPS53, WDR55, WFDC8, WNT2B, YARS2, YY2, ZC3H14, ZC3H3, ZC3H7B, ZFHX2, ZFPL1, ZNF174, ZNF197, ZNF480, ZNF510, ZNF550, ZNF696, ZNF79, ZNF839, ZPR1P1, ZSCAN12, ZZEF1

Gene set: ABCF1 knockdown 96h HA1E
